Gene list: CRCGN014_HEPG2_24H:P15
Species: Homo sapiens
Database: Harmonizome dataset Carcinogenome Chemical Perturbation Carcinogenicity Signatures
Description: diallyl phthalate 39.4 um perturbation at 24 h in HEPG2 (Carcinogenome)
Set type: small molecule perturbation
Association: gene-small molecule perturbation associations by differential expression of gene following small molecule perturbation
Measurement: gene expression by L1000 assay

Increased expression (23):
ATP11B, RPP38, EGF, PPARG, NOTCH1, INPP4B, DENND2D, E2F2, SATB1, SFTPB, CLPX, CHN1, GPER1, DIPK1A, POLE2, HLA-DRA, CD40, PLSCR3, TBXA2R, PCDHB11, TRMT13, SMARCD2, PRPF39

Decreased expression (21):
LAP3, TLR4, CTSD, COG7, TM9SF3, IDH1, RAI14, LDHD, MAPK13, STX4, SLC7A5, ST6GALNAC2, CCNB2, CAMLG, TRAPPC6A, NGRN, ACTR3B, ZNRF2, CXADR, CNDP2, PPA1
